Perturbed factor: Siah2 (DataSet_11_235)
Organism: Mus musculus
Source: KnockTF
Method: differential expression after knockdown or knockout of a transcription factor or cofactor; direction is not given

Most changed genes, in the source's order (500):
Ankrd37, Pgf, Apln, Egln3, Mgarp, Prr15, Rgcc, Bnip3, Itpk1, Arhgap28, Zbtb8b, Ppp1r3c, Selenbp2, Prelid2, 1600014C23Rik, Sik1, Rgs11, Selenbp1, Wdr5b, Kbtbd11, G0s2, Zg16, Krt19, Kcne4, Capza3,
Ak4, Diras2, H2-Ab1, Ier3, Vldlr, Slc2a1, Ptf1a, Pfkl, Pdxp, A930009A15Rik, Cyp2d37-ps, Bhlhe40, Vegfa, Gys1, Fbxo32, Pdk1, Rgs4, Zfp541, Mup1, Rasgef1c, Tcstv1a, Gdap10, Eid3, Dgkg, Pcdhb5,
Ppp1r17, Siah2, H19, 5430402E10Rik, Gpr15lg, 9130008F23Rik, 9530051G07Rik, 5730522E02Rik, Gm15179, Zfp395, Appl2, Coxfa4l2, Heyl, 1700063D05Rik, Ccl7, Or8h10, Hilpda, H2-Q5, Ndrg1, Tnfsf9, Ppp1r3g, Dapk2, Adm2, Angptl4, Pygl,
Slc16a3, Cys1, Tas2r139, Fam162a, Rdh8, Arrdc3, Or52e15, Ampd3, Hk2, Or2k2, Klra7, B130024G19Rik, Rnf217, Mt1, AI115009, Ppp1r26, Vstm5, Smtnl2, Lrrn3, Kcnk18, Sap30, Wfdc6a, Mix23, 4930518P08Rik, Or1i2,
Vmn2r123, Golt1a, Dagla, Gm20865, Aspn, Prl7c1, Vmn2r27, Rcor2, Pgm2, Phactr4, Prm1, Ccng2, Setd7, Ddit4, Taar5, D630010B17Rik, Mboat2, Gm3646, Myocd, Spaca7, Gsc2, Or10aa3, Kcne3, Ccl2, Rab33a,
Prss27, Actl7a, Nos2, Or52z12, Zfp938, Or52h9, Vmn1r216, Lyzl6, Slc52a3, C1qtnf4, Kcnk2, Sez6l2, Podn, Ctsg, Or4c106, Gsdma3, Scpppq1, Plekhg1, A930018P22Rik, Usp53, Mt2, Klf11, 3110001I22Rik, Pcdhb20, Ctf1,
Foxe3, Tmem74b, Qrfpr, Spata31d1b, Gipr, Sowahd, Gldn, Spsb2, Gstcd, Megf6, Dlx6, Rpusd2, Slc22a26, Pfkfb3, 1700113A16Rik, Rnd3, Pnrc1, Crat, Klhl11, Plin5, S1pr3, Dnm3os, Or1e33, Gm13315, Larp6,
Grhpr, BC048602, 4933416M07Rik, Trib3, Klhl23, 4930558J18Rik, Cd276, Cysltr1, Chst15, Tie1, Vmo1, Or10u4, Dus4l, Gsx2, Gdf15, Psmc5, Or2y12, Tpi1, Or5w12, Foxd4, Fut4-ps1, Tmem86b, Nutm1, Utp15, Eno1,
Fbxw13, Spaca7b, 1700025B11Rik, Nhlh1, Ugt2b37, Plekha4, Hic1, 2810454H06Rik, Ephx4, Clybl, Zdhhc22, Satb2, Cog5, Or14c41, Crnkl1, Zfp69, Slc25a29, Syt10, Krt42, Zfp94, Vmn2r99, Gls2, Hoxd3, Nmur1, Ugt1a10,
Kcns1, Clcf1, Smtn, Gabrb1, Gm13446, B130034C11Rik, Aldoc, Ing2, Cst13, P4ha2, Fbxo27, Tcstv5a, Polr3g, Gm11981, Vhl, Vmn2r55, Vmn1r77, Or4a73, Pfkp, Gm14692, Gm19557, Gbx2, Spns2, Sprr2e, Myo1h,
Fam117b, Serpina1f, Serpina1c, Gpr132, Gm5126, P2ry12, Mpp2, Ngf, Chst8, Or5d41, Ccdc78, Prl7a1, Ace, Gm9767, Or8b38, Or10ag58, Gm20362, Eid2b, Ugcg, Or2n1d, Card10, C920006O11Rik, 1700120G07Rik, Or51af1, Gm10466,
Cox7a1, Fign, Gm5087, Vmn1r217, A430093F15Rik, Abcg8, Or4k1, Tas2r118, Pgp, Atp1b1, Ncam2, Gm16861, Cyp26b1, Amz1, Gm16386, Gm13889, Or10d5j, Higd1a, Bpifa5, BC048562, Atf3, G6pc1, Il10, Ip6k3, Eqtn,
Or4e1, Or7d9, Aspdh, Narf, Tmem52b, Nepn, 5730480H06Rik, 1700056E22Rik, Igfbp1, Tlr12, Rprm, Cd3d, Zxda, Syne4, Zfp57, Rpp38, Klk1b9, Adam4, Baiap2l1, Mypn, Gm6602, Nxph4, Zfp750, Or8g54, Cables1,
Ca5b, Eri2, Tfr2, Spaca1, Tdrg1, Lpar5, Tub, 4930590L20Rik, Tagap1, Unc5cl, Gm15417, Bst1, Dio3, Or8g30, Bnip3l, Hapln3, Isl2, Rpl36al, Samd7, Dppa5a, Ppif, 2810433D01Rik, Ano8, Fndc3a, Klk9,
Or8k3, Stac2, Mxi1, Prss58, Rpe65, Egln1, Tceal6, Miox, Myoz1, Or6c1, Eeig2, Kif18a, BB557941, Kdm3a, Hoxd4, Or1x2, Islr2, Peli2, 4921531P14Rik, Cldn19, Chrna9, Vmn2r91, 1700025N23Rik, Matn3, Arrb1,
Vmn1r172, 4933408N05Rik, Cxcl3, Agr2, Tubb1, Ncan, Krtap19-3, Lrrd1, Prss3l, B130006D01Rik, Fos, Vmn1r218, Irs3, Skint5, Adm, Or7g30, Pdlim3, Clec4a4, 4930426L09Rik, Ccl3, Fbxl22, Lrrc3b, Gm16853, Zp1, Acer2,
Ces2a, Mamdc2, Gm16325, Gm11110, Gm5, Zic1, Tsga8, 4930519F24Rik, 1600010M07Rik, Pth2r, Lgals4, Irx3, Map3k14, C330022C24Rik, Vmn2r81, Map3k5, Gm5088, Teshl, Gm19277, Kdm4b, Zfp292, Tagln3, Clcn2, Nacad, Hbb-y,
Nampt, F730035M05Rik, Or6z7, Lce1g, Zfp472, Them6, Il12rb2, Or8k33, Evpl, 1700001J11Rik, Fgf7, Col10a1, Serpina3k, Crygs, Or9r7, Zfp202, Leng9, Mnd1, Slfn3, Vmn2r71, Gucy1b2, Efna1, Tigd4, Zfp572, Lta,
Ppil6, Or2ab1, Ing5, Vmn2r113, Pvalb, Spink7, Ceacam-ps1, Reep1, Nfil3, Gm6416, Ovch2, Enkur, Cyp2c37, Defb12, Vmn1r206, Adtrp, Cd101, Tiparp, E030025P04Rik, Or8g37, Gm6329, BC024978, Scn4a, Opn1sw, Or6c212,
Gm773, Id2, Sectm1a, Vmn2r16, Rhobtb1, Rsph3a, Apol7d, Btg4, 4931403G20Rik, 4930517E11Rik, Vmn1r41, Il6, Tekt4, Proser2, Gm525, Tbl2, Vmn1r46, Bhlhe22, Mtmr1, Cda, Pnpt1, Alkbh5, Fabp2, Tshr, Ccr8
